# Phenytoin

Organism: Homo sapiens
Source: Enrichr library LINCS L1000 Chem Pert Consensus Sigs
Set type: genes differentially expressed after treatment with a drug or compound
Resource: https://maayanlab.cloud/sigcom-lincs/#/Download

Up-regulated or higher (248):
A2M ABHD3 ACAT2 ACTC1 ADAM23 ADAMTS9 ADARB1 ADIPOQ AKR1B10 AKR1C2 AMIGO2 ARHGEF40 ATP1A2 ATP2A2 ATP8B1 AURKB AZGP1 BHMT2 C1QA C1QB C1S C3 CARD10 CCDC86 CCND2
CCNE2 CCNF CD320 CD36 CDC7 CDK1 CDO1 CFD CFI CILP CITED1 CKM CLIC4 COL1A2 COL3A1 COL4A1 COL6A1 COL6A3 COPS3 CPE CREB1 CSE1L CSRP3 CXCL14 CXCL2
DAB2 DDR2 DDX39A DENND1B DGCR8 DLC1 DLD DNAJC2 DPYSL2 DPYSL3 DTL ELAC2 ENO3 FABP4 FABP5 FAM13B FANCG FANCI FBXO21 FBXW12 FEN1 FGL2 FHL1 FLNC FN1
FRZB FSTL1 G0S2 GABRE GAREM1 GEM GGCT GLRX2 GOLM1 GPX3 GSTM3 GTSE1 HACD2 HAUS2 HELLS HLA-DQA1 HNRNPR HOXC6 HSPB8 IFI16 IFRD1 IFRD2 IGF1 IKBKE ING3
IPO13 ISOC1 KANK1 KCTD9 KDM5D KLHL21 KLHL41 LAMB1 LGALS3BP LMNB1 LPL LRP8 LSM5 LSM8 LYZ MAF MAGEA3 MAOA MATN2 MBOAT7 MCM4 MCM5 MCM7 MCUR1 MECOM
MEIS2 MELK MGLL MLLT11 MMP2 MYBPC1 MYH2 MYL1 MYL2 MYOF MYOT NAA16 NAV3 NDUFA5 NES NKX3-1 NNMT NOTCH1 NOTCH2 NOTCH2NLA NR2F6 NRCAM NRIP1 NRP1 NUSAP1
PAFAH1B1 PAXIP1 PCK1 PCLAF PCNA PDGFRL PDLIM3 PDZRN4 PEG10 PFAS PFKM PFN2 PHTF2 PIEZO2 PKIA PLA2G2A PLIN1 POLE2 POLR1B POSTN PPP1R13B PPP1R1A PPT2 PRKAR2B PRKDC
PRR11 PSMC2 PSMD2 PSMD6 PTGIS PTP4A3 PVALB RACGAP1 RAP2B RBBP8 REEP1 RFTN1 RGS4 RGS5 RHOBTB3 RNF115 RPS4Y1 RRM1 RRM2 RTN1 RTN2 RUFY3 RYR1 S100A11 SCD
SCG5 SCUBE2 SFRP4 SGK1 SLC20A1 SLIT2 SLN SNAI2 SNTB2 SORBS1 SPARCL1 SPINK1 SPP1 SRGN SRM SRPK2 SUPV3L1 SYNM TAOK1 TARDBP TBL1X TFF3 THBS2 THBS4 TMEM164
TMEM176A TMEM176B TMEM255A TMPO TNFRSF25 TNNC1 TNNT1 TOP2A TRRAP TTC39A TTN TUBG1 TUFT1 TYMS UCHL3 UCP2 XRCC2 ZBTB20 ZEB1 ZNF160 ZNF611 ZW10 ZWINT

Down-regulated or lower (245):
ABCC1, ABLIM1, ACTN1, ADAM10, ADD3, ALCAM, ALDOC, APLP1, APLP2, APOE, AQP4, ASCL1, AUTS2, B3GNT2, B4GALT4, BAALC, BACE2, BANK1, BCL2A1, BIK, BPGM, BPHL, BPI, CALB1, CAPG,
CBX7, CCK, CCN2, CCR7, CD40, CD48, CD55, CD69, CD8A, CDKN1A, CEACAM6, CEACAM8, CERS6, CHI3L1, CHMP6, CIAO3, CKB, CLC, CLCA4, CLDN1, CLDN4, CLEC11A, CLEC5A, CLIC3, COL18A1,
CRIP1, CRIP2, CRYM, CST6, CST7, CSTA, CTSH, CXCL5, DDX42, DHRS9, DHTKD1, DNAJB2, DNAJC6, DNTT, DRC9, DSP, E2F2, EAF2, EAPP, ECHDC2, EFHD1, EHF, ENO2, ENPP2, EPCAM,
EPHX1, ETNPPL, FCN1, FDXR, FGFR3, FGGY, FLOT1, FUCA1, GAB2, GABRP, GALNT3, GCA, GFAP, GLUL, GM2A, GPC4, GPM6B, GPR171, GPR37, GPX1, GSTO1, GZMA, GZMB, GZMH, HAGH,
HBB, HMGCL, HS3ST1, HSD17B8, HSPA2, ID2, ID3, ID4, IDS, IFI27, IFITM1, IL7R, IPCEF1, IRF6, IRS2, ISG20, ITGB3, ITK, KCNN2, KIF5C, KLF6, KLK6, KRT19, KRT7, KYNU,
LAMP3, LHPP, LMCD1, LYRM4, MAL, MALL, MAP2K5, MARF1, METRN, MGMT, MMP12, MMP7, MNDA, MOG, MS4A3, MT1F, MT1G, MYB, MYLK, MYRF, NCF2, NCF4, NEBL, NEDD8, NRGN,
NTS, OLFM4, PADI2, PAK1, PAQR6, PCSK6, PENK, PF4, PGAM1, PGAP3, PITPNC1, PKIG, PLAU, PLIN3, PPBP, PPP1R15A, PPP3CA, PRF1, PRG2, PRKCH, PRKCQ, PROM1, PSAP, QPCT, RAB17,
RAB25, RALB, RALGDS, RASGRP1, RCAN1, RGCC, RHOB, RIPOR2, RNH1, RPS26, RUBCNL, S100A12, S100A8, S100A9, S100P, SAT1, SCGB1A1, SCYL3, SELENOW, SELL, SEMA3A, SERPINA1, SERPINB6, SERPINB9, SERPINF1,
SERPINI1, SFTPC, SFTPD, SH3YL1, SLC15A2, SLC1A1, SLC31A2, SLC38A2, SLC39A8, SLC44A4, SLC5A6, SMAD6, SNAP25, SORBS2, SORL1, SOSTDC1, SPINK4, SPINT2, SRC, SSBP2, ST18, ST3GAL5, STEAP1, STK26, SYT1,
TACSTD2, TANK, TARBP1, TBC1D9B, TGFBR2, TMC5, TMEM144, TMEM59, TNFSF10, TOX3, TPD52L2, TPSAB1, TPSB2, TRAF3IP2, TRIB2, TSPAN13, TUBB2A, VAMP8, YPEL5, ZNF32
